Set: CPC014 SKB 24H-ac-1121-10.0
Species: Homo sapiens
Database: Enrichr library LINCS L1000 Chem Pert
Set type: genes differentially expressed after treatment with a drug or compound
Resource: https://clue.io/

Up-regulated or higher (24):
AKAP9, ADD3, ADAP2, OTOF, ANXA11, EEF1D, C1orf56, DNAJC22, NRF1, ASMT, PDE4DIP, EHMT1, ASGR2, ADGRB3, FGA, APEH, DRAM1, HPCAL4, HCK, GINS1, ABHD6, NTRK2, APOOL, CCL5

Down-regulated or lower (33):
TAPBPL, CD4, RBKS, TCEAL4, AKR1C3, DBR1, ATP2A3, RC3H2, LARP1, HOXB8, CDK10, KCNJ5, SYNRG, HTR5A, PDK3, TM4SF1, PEX11A, TM6SF1, XK, WASHC4, ITCH, ANKRD46, BTD, PSMD10, PRKX,
WSB1, LMF2, KLHDC8A, MPZL1, ECEL1, GABBR2, CLCNKB, IGF1R
